Organism: Homo sapiens
Source: Enrichr library Drug Perturbations from GEO
Set type: genes differentially expressed after treatment with a drug or compound
Resource: http://www.ncbi.nlm.nih.gov/geo/

Up-regulated or higher (337):
TTYH3, SGPP1, ACTN1, TTC19, BASP1, VMA22, PHLDA1, RPL28, CAPZA1, YWHAZ, SPTSSA, DSP, TMX1, HMGB2, AP3S1, SEMA3C, FTO, SF3B1, MALAT1, ATP6AP2, MTHFD2, PLEKHF2, S100A11, ERH, TMA7,
RBM3, TMPO, ARF6, KARS1, LOC100505650, VCL, RPS27A, RPN1, ANXA1, SMNDC1, ERMP1, SDCBP, EIF4A2, UBE2E2, TRA2B, RPL7L1, PFN1, MKNK2, SLC38A2, YWHAQ, CHST14, UQCRB, TOMM20, CCNI, SMS,
PNRC2, HDAC1, KIF5B, HACD2, ATP1A1, SMIM15, RAI14, CCNG1, UBA52, CALM2, PLK2, RPL11, PSAP, NUAK1, TSPAN13, SRSF9, LASP1, GOLT1B, CDC42BPB, ARL6IP1, RPL30, HNRNPA3, PDLIM1, EIF3D, RAD23B,
PFN2, HMGB1, COX16, KDELR1, EPHX1, CPNE3, FMR1, NAA50, PHF6, SLC26A2, PHB2, RPS2, CHKB, TMED7, RAB6C, RTN4, FAM174A, VAMP7, ZDHHC20, COPB1, PPIP5K2, ARF4, ATP5ME, GCH1, ARPP19,
HDGF, DUS1L, EIF3L, GMFB, CTNNB1, MT-ND2, PSMC1, P4HB, FSTL1, GJA1, TMEM184B, GNB1, IVNS1ABP, GNG10, CHMP5, CDH1, ARPC1A, MTA1, HAPLN3, EIF4A3, DPM1, CCND1, LETMD1, GNS, RCN2,
CMBL, KTN1, GPI, HIF1A, PHACTR2, ALDOA, COL4A1, SRP14, MZT1, ZBTB41, RNF11, FAT1, NPTN, PRDX2, SLC34A2, DNAJB11, SH3BGRL, GNAI1, ATP1B1, COXFA4, TPD52, GINS1, SPON1, YWHAG, AMOTL2,
TIMP2, S100A16, RAB5IF, FTH1, PLS3, CTR9, RPL27, GGCT, TAGLN2, PABPC1, AKAP11, CAPNS1, TWSG1, IQGAP1, EIF4H, CD2AP, RDX, CIAO2A, IMPA1, PCBP1, LAMC1, FBL, FASN, SELENOF, XRCC6,
KLF10, NCOA4, MT-CO1, UBE2E1, PLS1, RND3, TRIP10, NORAD, SYPL1, LRRC47, NDUFAF4, CAV2, MORF4L1, NDUFA5, TTC3, PPP1CB, AMIGO2, MAGEA3, PJA2, CBX3, RACGAP1, TRAM1, SRP9, SCOC, DCPH1,
DDX46, CDK2AP1, PMAIP1, IGFBP2, CDH2, GOLIM4, INTS13, TMED2, ADAM9, PARP1, LRP11, COL18A1, DCAF6, PDCD10, OS9, RUMY4, ZWINT, DYNLT3, RAB3D, ARPC1B, HTATSF1, SMN2, MATR3, ITGAV, RAB5A,
CKS2, NMD3, CDC50A, KHDRBS1, NEK7, GLO1, SPCS1, WBP11, HNRNPK, DDX5, NBPF10, UBC, NCKAP1, STARD4, OSBPL8, PRPF39, EMP1, RAB10, MYL12B, LYPLA1, TOB1, RAD21, EPCAM, HNRNPH1, ATP13A3,
DSG2, LBR, KDM2B, GSTP1, ACTN4, CREG1, LPCAT1, CSDE1, BANF1, LOC728825, RFK, ATP5F1B, SEPTIN10, TMBIM6, NDUFA1, HMGN3, AGL, TCEAL9, MAP3K1, ADAM10, TRIB3, CALR, TMSB4X, CYCS, RPL26L1,
PSAT1, MTPN, SERBP1, G3BP2, CDKN1B, CD81, TMED10, MAD2L1, LAPTM4B, TRIM28, GCSHP5, MRFAP1, VBP1, GSKIP, EEF2, ZNF367, JUP, AKT1, CCDC43, RWDD4, DEK, MORF4, PABPC3, CD164, SUCLA2,
RPS14P3, ATP5PB, MT1HL1, TBL1XR1, RPL26, EIF3E, UBA3, NDUFAB1, SRRM1, SLC25A3, PRNP, MAL2, RPLP0P6, STX18, NARS1, IRF2BPL, S100A4, ABHD3, LAMA5, STAG2, RBMX, PRKAR1A, BIRC2, PRPF8, UBE2D2,
UGDH, FNBP1L, HSP90AB1, CTDNEP1, BSG, PPP1CC, SPIN4, GTF2A1, SLC39A6, ZCRB1, RPL5, PPP1R15B

Down-regulated or lower (263):
ATP5PD HMGN2 RPA2 IDI1 RPS29 RPS15 HARS1 CD63 OXA1L TOMM22 COX8A RPL17 ODC1 MRPL27 NDUFB2 RPS18 RPL15 NOP10 MYL12A ATP5MG PPIL3 LOC100289098 RPL35 HMGN1 EMC4
LCP1 KLHDC2 ROMO1 MRPL58 PSMB3 PAFAH1B3 MRPS33 CIAO2B TMSB10 PSMA6 TRIM44 STUB1 RPN2 IMP4 CHCHD2 CCT5 UQCC4 POLE2 ORMDL2 COX6C HLA-DMB ECI1 UFD1 WDR83OS HSPE1
BCAP31 MAL PTGES3 RPL6 TXNDC17 RPL22 DANCR POLR2I CISD1 GPR108 RPL32 LOC100507328 OST4 DYNLT1 SNHG8 RRM1 C19orf33 TNNC1 EEF1B2 BEX3 COX7B S100A2 SLC41A1 RPL36 CDK5RAP3
RNPEP MT-CO2 GPX1 EIF3K IFNGR2 AKR1B1 SYNGR2 C12orf57 RPS27 OAZ1 TUBB3 MFAP1 FANCG RPL3 ATP5F1E MRPS24 RPL9 NDUFS3 NAA38 SUMO4 EIF6 TUBB CHCHD10 CLDN7 DGCR6L
NHP2 HSD17B10 MTCH1 BSCL2 PSMD4 NDUFA3 HNRNPA1P10 HINT1 RPS19 RPL23 ID1 SSR2 RPS9 BOLA3 RPL39 RPS20 ATP5MF ZMPSTE24 RPL13AP6 EIF2D EEF1A1P9 AP2M1 NDUFS2 NICOL1 DDX41
ATP5F1C CWC15 PRDX1 RPL23A DDX47 TUSC1 SLC25A6 ECHS1 COX6B1 SMIM26 ATP5MJ RPL21 GLOD4 RPSA PPT1 TPT1 POLR2H RNASEK NDUFS5 MAP2K1 SF3B5 HINT2 STT3A RPS3A RPS3
NME1-NME2 INAVA SEM1 RPS17 CCDC47 CMC2 MAGEA6 LDHB RPL35A ALYREF RPL13A GNAS CCNB1IP1 RPS8 RPL12 SLPI IGFBP3 FAU COX5B COX7A2 DYNLT2B PTMA RPL4 VPS28 ANXA2P2
NOPCHAP1 MMADHC EIF3CL NELFCD LGALS1 MGST3 PTRHD1 MRPL36 RPL24 MT-ND4 CHMP2A SSR4 PPA1 PARK7 RPS26 ACYP1 BOLA2 SLC25A5 ANXA2 H2BC12 RPL34 C19orf53 LAMTOR4 ZFAS1 TKT
DDX39A NDUFB5 PRDX6 POP5 UBE2C RPL36A TMED1 MELK COA3 PTDSS1 ERP29 TUBB4B SEMA4B PPM1G RPLP2 UBE2S EEF1G MRPL17 ARPC3 H2AZ1 UBL5 ARF5 RPL7A PCTP LAMTOR1
VPS51 PPIA NBPF14 SNHG16 NME1 RPL29 TRAPPC5 DBI COX14 TSPAN1 SNURF MTIF2 RPS23 SELENOK RPL41 NDUFB3 RAN CFAP126 DPCD SRSF7 PPIB UQCR10 CYC1 GSTO1 PFDN5
NDUFA12 UQCRQ MRPS35 EIF3H HSPB1 SMIM19 NAXD KRT18 ATF4 NDUFV2 DYNLL1 RTRAF SNHG6

Set: Bisphenol A 6623 human GSE17624 sample 2664
Study: GSE17624
